# CRCGN011_HEPG2_24H:N02

Organism: Homo sapiens
Source: Harmonizome dataset Carcinogenome Chemical Perturbation Carcinogenicity Signatures
Set type: small molecule perturbation
Association: gene-small molecule perturbation associations by differential expression of gene following small molecule perturbation
Measurement: gene expression by L1000 assay

furan 19.0 um perturbation at 24 h in HEPG2 (Carcinogenome)

Increased expression (611):
MLLT11, NUDT9, KCNK1, C2CD2, MYBL2, SH3BP5, PPARG, CXCL2, SNAP25, INPP4B, CSK, ABCC5, ATP11B, RPL39L, STK10, TREM1, BTK, TLR4, MYLK, CCL2, IL1B, NANOS3, MMP2, HOXA10, NFATC4,
COL11A1, LOC122526780, CYCS, CNKSR2, SLC35F5, EXOC6B, TRAM2, PRKCH, POU4F2, MUC1, RFX3, MSH4, TAC1, A4GNT, PDYN, KIFBP, IL23A, GAPDHS, CDH9, SOX2, GFM1, TNFAIP6, DZIP1, IL10, FFAR2,
SPO11, NPHP1, IL24, SNAP91, RAVER2, PHF14, PECAM1, TLL2, KIAA1549L, TGFB3, ANKRD7, SCN11A, KCNJ10, NOX3, IL1A, ARPP21, IFNA1, GPR6, POLR1B, FAM135A, KRT83, IKZF1, RBMY1J, OR1E1, CCNF,
ATXN3L, SLITRK3, PF4V1, SLC7A4, MYO3A, CBLIF, TSBP1, SLC25A31, LCOR, GABRA5, UTS2, GYS2, TEX12, KCNE2, CXCL1, IL12B, SLC19A3, PLP1, OR2F2, MROH9, HOXB8, CRYZL1, ZNF214, KRTAP5-3, PIK3R5,
PAPOLB, EPHA3, C1QTNF3, DYRK3, SRC, OR7A17, BUB1B-PAK6, AURKB, ACR, DGKB, HMGA2, BRDT, CNTNAP3B, MFAP5, CYLC2, FEZF2, COG4, CTAGE1, NSUN7, PGAM4, PYHIN1, OR2J3, AKAP3, MOK, GAD2,
CNNM1, GAS7, TBCEL, MLNR, KIF24, PBOV1, KERA, GNRH1, CFAP68, ZFY, MEST, KNL1, VPREB1, COL6A2, SIGIRR, KIR3DL1, IMPG1, SV2C, CRISPLD2, SBSPON, JADE2, PRDM5, NRDE2, ADAM29, CXCR2,
OR11A1, VHL, LDHAL6B, SH3PXD2A, RECK, IFNA8, MCF2L2, SNTG2, RPGRIP1L, TAS2R7, PPARGC1B, RFPL1, FCAR, PLEKHG6, TSHB, CAMKV, OR2W1, ZNF391, PDHA2, BTG4, PPIAL4H, MAGEB3, CMKLR2, GPR3, KIR2DS2,
OR7A10, SYN2, TFF2, CRYGB, FSHR, RCN3, RFX4, ZNF225, KRTAP9-9, FBLN2, GUCA1B, CCDC144A, CCNJ, SIRT3, THBS4, CPT1A, CDH20, FYN, ASTN1, SLC12A5, AIPL1, PCDH11X, CYSLTR1, MTRF1L, MTMR10,
GRM7, LOC100996750, ZBTB33, GPR88, XPO1, DNM1L, MLANA, POU1F1, PIK3CG, ZNF254, LOC102725023, SYCP1, PITPNM3, FUT9, NDUFAF5, CNTN5, LGALS13, DAZ2, RCVRN, MYT1L, SLC25A14, PDE6C, IFNW1, DCC, RDH16,
GNGT2, PCDHB8, GPR85, ZNF80, MORC1, TSGA10, PPEF2, BSN, SPICE1, CLDN14, HOXA3, USP29, CFAP43, CDKN2D, AANAT, KCNA3, GNRHR, SELE, ZNF613, SMR3A, OR10H2, CACNG3, PLCH1, ADAM2, GAN,
DDX42, ANO1, PLEKHJ1, CCL7, ANO3, AEBP1, TULP2, SPANXB1, UBQLN3, BCO1, VCPKMT, SLC20A1, OR3A2, CXCL6, CTAG2, GRK4, SH3D19, DBN1, ADRA1A, UTY, ADAMTS20, OR2J2, PTTG1IP, DPT, FETUB,
DNTT, B4GALT6, GABPA, PENK, ZFP91, LILRB2, INHBA, SLC22A1, ANKS1B, DRD1, BTN1A1, USH2A, PPP4R1, GCM1, ABCD2, PRAME, MERTK, GCM2, CCDC88C, SCUBE2, ZNF471, ETNK2, PDE1B, GLRA3, NPY4R2,
HTR2C, HSPA2, MBNL1, SBNO1, ZPBP, VSNL1, KIR2DS4, CABP5, PTTG2, FABP7, AMELX, COMP, OR3A1, ASIC2, MGAM2, BMP15, MTMR7, ADCY10, ZNF780B, SULT1B1, HAO1, PPP4R3A, ZNF81, IL12A, SIX6,
CUX2, VAV1, TNIP1, F9, ZNF674, FAM13C, PTGIS, ACOXL, MUC6, MAGEL2, GPC5, KDM4D, FBXO22, OR2B2, TNN, SLC5A12, ATF7IP2, GRM2, FRRS1L, BTBD8, ZNF208, TSSK1B, TAAR2, GRM5, CCL11,
LHCGR, FAM76A, ABCB11, ATP4B, TRIM49B, TRAPPC8, DNAH2, TSPAN2, FGF7, TNIP3, ECHDC1, ZNF157, KRT12, KLRD1, ENTREP2, NRIP3, MYO16, MDM4, CD8B, KIF26B, ZNG1A, STEAP1, GPR75, POLR1F, CXCL3,
PSMC6, PAX3, KCNV2, GPLD1, RERGL, KIR3DL3, KRTAP1-3, CILP, ELOA2, WNT2B, AFF3, CYB5R2, FCGRT, TRIM49D2, CPAMD8, ATP8B3, DIAPH3, KCNK7, ZNF440, KLRC4, KLRF1, LRRC15, CALB1, RASAL1, RNF32,
PPIC, MSTN, FAM168B, SLC2A4, IFNA7, LIPC, TSKS, RLIM, ROPN1B, ZNF835, SNX16, SOX30, ENTPD3, ZNF407, MUC4, HRH4, PPEF1, GNAT3, PREX2, HOXA10-HOXA9, PKD2L2, CLUL1, EPM2AIP1, UGT2B10, GDF10,
WDFY3, IFNA21, MTUS2, GET1, PKDREJ, CATSPERB, PSMD4, OR3A3, TCP11, PLS1, ADGRE3, KRTAP2-3, CHRNB4, SPINT4, B3GALT1, JMJD1C, OR10J1, IL26, DDX4, TCHH, PDZRN4, IFNA5, IFNA2, RGSL1, PPFIA1,
USP53, PGK2, GP6, NKX2-5, TOPORS, PLCE1, TRPM2, IL3RA, GPR25, IKZF3, CYRIA, DUOX2, CXCL5, DLGAP2, LINC02854, PAX1, PABPC3, PRRC2A, CBR3, ATP2B3, ADAM18, LAMP5, TGIF1, TRPM4, CCDC121,
KPNA5, CSN1S1, MFAP4, PSORS1C1, PRH1-TAS2R14, CALCR, RGS7, GSC2, IFNA16, FRAS1, EZH2, LRRC32, TVP23B, KCNJ15, HSD17B6, FOXD2, CYLC1, MYB, CAV1, JCAD, GPR22, TAS2R13, OR1A2, ZNF334, COL14A1,
MC5R, DCT, B3GALT5, PPM1F, IRAK3, CHRM5, TACR3, CDKL5, S1PR5, SPACA1, CACNA1C, VCAN, NPVF, MACIR, ENOPH1, NAALAD2, HSPA13, OMD, MMP3, CCDC33, CHN1, LRRC36, RTN4, RGS14, THAP9,
PSMA4, CX3CL1, RAB28, GRIK3, MAB21L4, CCT8, IL19, SPATA1, CHD6, SIGLEC8, PTPRB, RORB, INA, STMN2, TAF1A, ROCK1, CCNP, P2RY4, RYR2, CYP7B1, GUCY2F, FRYL, GHSR, SLC25A30, FMOD,
EPHX3, ALOX12, NUDT19, BPY2B, YPEL1, RTEL1, SPTBN2, NXF3, NMBR, PON1, ADAMTS9, KCNJ6, CATSPERZ, UCP1, HCFC1, DNAAF11, LSP1, PPP4R4, OPN1SW, OLFML3, PCSK5, HS3ST3B1, FTSJ3, PCSK2, TTC21B,
AGBL3, PTGDR, ERV3-1-ZNF117, MMP27, TIGD6, HIBCH, DMRT1, SAGE1, DDX25, CCL23, MRPS17, HCN4, ZNF493, STON1-GTF2A1L, FASTKD5, DRD3, ARL14, PTPRT, SRY, PRRX1, SPRED2, KRT35, ADGB, CYSLTR2, AJAP1,
HARS1, GABRQ, H2BC11, LATS1, CHRNB3, NDUFA5, KCNH1, ALDH3B2, DAAM2, FRMPD4, PEX5L

Decreased expression (125):
NT5DC2, CCNB2, MRPS2, FBXL12, FIS1, ITFG1, NUP85, THAP11, TARBP1, USP6NL, NGRN, ARID5B, HSD17B10, DNAJA3, KIF14, TLCD3A, PPP1R26, GRWD1, YME1L1, ARHGAP1, WDR7, CUTA, TOMM34, GNAS, TCTN1,
SOX9, CRTAP, MRPL58, MCM3, ABCF3, ANAPC2, CHIC2, BLMH, TRAPPC3, GNA11, CAB39, RALA, SSR3, KCTD2, CDKN2A, BTBD1, MAP2K5, INTS9, SF3A3, GET3, RPIA, RBBP5, CHMP7, CD58, PANK4,
LSM6, SNX11, CASP7, SUV39H1, TMEM184C, NXN, PCBP4, UBE3C, EDEM1, IER2, GTPBP8, CARS2, CSTPP1, JUN, DET1, CCDC85B, FABP3, RNASEH2A, XPNPEP3, ARHGEF18, NELFB, QSOX1, CRYL1, CDKN2B, COX16,
POLR3D, GRB7, LMO1, DCTN3, GTF2IRD1, ZNF586, ZCCHC2, DBNDD2, NCK2, PROSER1, AUNIP, VPS28, STX16, WFDC1, ZNF91, ZNF430, FJX1, PDK2, ACTR3B, KLHL21, BRD3OS, RNF111, MPHOSPH8, OBP2B, CDR2L,
ST6GALNAC4, SPAG4, COPG1, RNF113A, KLHL27, REPIN1, CLEC16A, LOC128966622, MPO, GATAD1, CHAMP1, MNAT1, EPPK1, ATP5PD, AKIP1, EIF2D, RETN, NDUFS7, PMM2, RFC3, URM1, POLR2M, ZNF248, BABAM1, GRB2
